# LJP006 HT29 24H-AZD-5438-10

Organism: Homo sapiens
Source: Enrichr library LINCS L1000 Chem Pert
Set type: genes differentially expressed after treatment with a drug or compound
Resource: https://clue.io/

Up-regulated or higher (142):
- NR1D2 (nuclear receptor subfamily 1 group D member 2)
- MEG3 (maternally expressed 3)
- HLF (HLF transcription factor, PAR bZIP family member)
- PRKAR2B (protein kinase cAMP-dependent type II regulatory subunit beta)
- CDKN2C (cyclin dependent kinase inhibitor 2C)
- FOSB (FosB proto-oncogene, AP-1 transcription factor subunit)
- IFI27 (interferon alpha inducible protein 27)
- GATM (glycine amidinotransferase)
- LGALS1 (galectin 1)
- MT1H (metallothionein 1H)
- LGALS3BP (galectin 3 binding protein)
- ATP6V1D (ATPase H+ transporting V1 subunit D)
- LAMC1 (laminin subunit gamma 1)
- STC2 (stanniocalcin 2)
- MAGEA3 (MAGE family member A3)
- MSX1 (msh homeobox 1)
- SDC2 (syndecan 2)
- TSPAN3 (tetraspanin 3)
- RPL31 (ribosomal protein L31)
- MT1E (metallothionein 1E)
- CFD (complement factor D)
- MPPE1 (metallophosphoesterase 1)
- NMU (neuromedin U)
- SCPEP1 (serine carboxypeptidase 1)
- IER3 (immediate early response 3)
- SLPI (secretory leukocyte peptidase inhibitor)
- JUNB (JunB proto-oncogene, AP-1 transcription factor subunit)
- SERPINF1 (serpin family F member 1)
- RSAD2 (radical S-adenosyl methionine domain containing 2)
- ANK3 (ankyrin 3)
- HBE1 (hemoglobin subunit epsilon 1)
- GPX3 (glutathione peroxidase 3)
- VAMP7 (vesicle associated membrane protein 7)
- HLTF (helicase like transcription factor)
- GUSBP3 (GUSB pseudogene 3)
- NR4A3 (nuclear receptor subfamily 4 group A member 3)
- SCP2 (sterol carrier protein 2)
- MT1G (metallothionein 1G)
- TENT5A (terminal nucleotidyltransferase 5A)
- BACE2 (beta-secretase 2)
- SCD5 (stearoyl-CoA desaturase 5)
- ADH1B (alcohol dehydrogenase 1B (class I), beta polypeptide)
- ID2 (inhibitor of DNA binding 2)
- ITM2A (integral membrane protein 2A)
- RNMT (RNA guanine-7 methyltransferase)
- GSN (gelsolin)
- APOA2 (apolipoprotein A2)
- GADD45B (growth arrest and DNA damage inducible beta)
- MAOA (monoamine oxidase A)
- ENOSF1 (enolase superfamily member 1)
- CRISP3 (cysteine rich secretory protein 3)
- ATF3 (activating transcription factor 3)
- EGR1 (early growth response 1)
- CDC42 (cell division cycle 42)
- GHR (growth hormone receptor)
- PLS3 (plastin 3)
- ADIRF (adipogenesis regulatory factor)
- COL9A3 (collagen type IX alpha 3 chain)
- ATP6V0E2 (ATPase H+ transporting V0 subunit e2)
- ECHDC2 (enoyl-CoA hydratase domain containing 2)
- NR4A2 (nuclear receptor subfamily 4 group A member 2)
- HCAR3 (hydroxycarboxylic acid receptor 3)
- TSPAN7 (tetraspanin 7)
- CLU (clusterin)
- RBP4 (retinol binding protein 4)
- MAGEB2 (MAGE family member B2)
- TPGS2 (tubulin polyglutamylase complex subunit 2)
- CCL8 (C-C motif chemokine ligand 8)
- ASPN (asporin)
- MT1X (metallothionein 1X)
- MT1F (metallothionein 1F)
- BHLHE40 (basic helix-loop-helix family member e40)
- FGF13 (fibroblast growth factor 13)
- IL6 (interleukin 6)
- SH3GLB2 (SH3 domain containing GRB2 like, endophilin B2)
- ADD3 (adducin 3)
- IFI30 (IFI30 lysosomal thiol reductase)
- CFI (complement factor I)
- NTS (neurotensin)
- DCTD (dCMP deaminase)
- CTSB (cathepsin B)
- FGFR4 (fibroblast growth factor receptor 4)
- MGST3 (microsomal glutathione S-transferase 3)
- PSMB9 (proteasome 20S subunit beta 9)
- VAT1 (vesicle amine transport 1)
- NFAT5 (nuclear factor of activated T cells 5)
- CDH3 (cadherin 3)
- PHLDA1 (pleckstrin homology like domain family A member 1)
- ALDH6A1 (aldehyde dehydrogenase 6 family member A1)
- LGALS3 (galectin 3)
- IGFBP7 (insulin like growth factor binding protein 7)
- CTTN (cortactin)
- IFI6 (interferon alpha inducible protein 6)
- SLC75A1 (solute carrier family 75 member 1)
- F12 (coagulation factor XII)
- H1-2 (H1.2 linker histone, cluster member)
- LOC339290
- ANXA5 (annexin A5)
- BEX1 (brain expressed X-linked 1)
- PDK4 (pyruvate dehydrogenase kinase 4)
- MXRA7 (matrix remodeling associated 7)
- UQCRQ (ubiquinol-cytochrome c reductase complex III subunit VII)
- CDKN1C (cyclin dependent kinase inhibitor 1C)
- ANKRD10 (ankyrin repeat domain 10)
- HP (haptoglobin)
- CHPT1 (choline phosphotransferase 1)
- HTATIP2 (HIV-1 Tat interactive protein 2)
- HMGA2 (high mobility group AT-hook 2)
- TTC3 (tetratricopeptide repeat domain 3)
- ISG15 (ISG15 ubiquitin like modifier)
- LYN (LYN proto-oncogene, Src family tyrosine kinase)
- EDN3 (endothelin 3)
- APLP2 (amyloid beta precursor like protein 2)
- KLF2 (KLF transcription factor 2)
- PRKCB (protein kinase C beta)
- IFITM1 (interferon induced transmembrane protein 1)
- TFPI (tissue factor pathway inhibitor)
- TUSC3 (tumor suppressor candidate 3)
- CCN1 (cellular communication network factor 1)
- MAGEA12 (MAGE family member A12)
- RIOK3 (RIO kinase 3)
- FOLR1 (folate receptor alpha)
- CCN2 (cellular communication network factor 2)
- ALDH5A1 (aldehyde dehydrogenase 5 family member A1)
- POLR2L (RNA polymerase II, I and III subunit L)
- SAT1 (spermidine/spermine N1-acetyltransferase 1)
- MAGEA6 (MAGE family member A6)
- MT1HL1 (metallothionein 1H like 1)
- ABCC5 (ATP binding cassette subfamily C member 5)
- PCOLCE2 (procollagen C-endopeptidase enhancer 2)
- GUK1 (guanylate kinase 1)
- FOS (Fos proto-oncogene, AP-1 transcription factor subunit)
- PRAME (PRAME nuclear receptor transcriptional regulator)
- NR4A1 (nuclear receptor subfamily 4 group A member 1)
- BANK1 (B cell scaffold protein with ankyrin repeats 1)
- CAPN1 (calpain 1)
- MT2A (metallothionein 2A)
- KIAA0485
- RBP1 (retinol binding protein 1)
- SPP1 (secreted phosphoprotein 1)
- MYCN (MYCN proto-oncogene, bHLH transcription factor)
- MICB (MHC class I polypeptide-related sequence B)

Down-regulated or lower (61):
- ACTG2 (actin gamma 2, smooth muscle)
- AMIGO2 (adhesion molecule with Ig like domain 2)
- ATP1B1 (ATPase Na+/K+ transporting subunit beta 1)
- AURKA (aurora kinase A)
- BTBD3 (BTB domain containing 3)
- BUB3 (BUB3 mitotic checkpoint protein)
- CCNA2 (cyclin A2)
- CCNB2 (cyclin B2)
- CDC20 (cell division cycle 20)
- CDC25A (cell division cycle 25A)
- CDC25B (cell division cycle 25B)
- CDC42EP3 (CDC42 effector protein 3)
- CEACAM1 (CEA cell adhesion molecule 1)
- CEACAM5 (CEA cell adhesion molecule 5)
- CHN1 (chimerin 1)
- CLTC (clathrin heavy chain)
- CSTF1 (cleavage stimulation factor subunit 1)
- CTBP2 (C-terminal binding protein 2)
- ERBB2 (erb-b2 receptor tyrosine kinase 2)
- FOXG1 (forkhead box G1)
- GJA1 (gap junction protein alpha 1)
- GRWD1 (glutamate rich WD repeat containing 1)
- GTPBP8 (GTP binding protein 8)
- HOXA10 (homeobox A10)
- HPGD (15-hydroxyprostaglandin dehydrogenase)
- HSPA8 (heat shock protein family A (Hsp70) member 8)
- IGHM (immunoglobulin heavy constant mu)
- ITPKB (inositol-trisphosphate 3-kinase B)
- LBR (lamin B receptor)
- LTF (lactotransferrin)
- MPZL2 (myelin protein zero like 2)
- MREG (melanoregulin)
- MYH11 (myosin heavy chain 11)
- MYLK (myosin light chain kinase)
- NUP62 (nucleoporin 62)
- NXN (nucleoredoxin)
- PAPSS2 (3'-phosphoadenosine 5'-phosphosulfate synthase 2)
- PCNA (proliferating cell nuclear antigen)
- PDE4B (phosphodiesterase 4B)
- PEG10 (paternally expressed 10)
- PLN (phospholamban)
- PSMG1 (proteasome assembly chaperone 1)
- RAE1 (ribonucleic acid export 1)
- RASSF2 (Ras association domain family member 2)
- RGCC (regulator of cell cycle)
- RNPS1 (RNA binding protein with serine rich domain 1)
- SCGB1D2 (secretoglobin family 1D member 2)
- SCRG1 (stimulator of chondrogenesis 1)
- SLC12A2 (solute carrier family 12 member 2)
- SPINK1 (serine peptidase inhibitor Kazal type 1)
- SULF1 (sulfatase 1)
- TM9SF3 (transmembrane 9 superfamily member 3)
- TMEM158 (transmembrane protein 158)
- TMEM165 (transmembrane protein 165)
- TMEM97 (transmembrane protein 97)
- TNFRSF11B (TNF receptor superfamily member 11b)
- TXLNA (taxilin alpha)
- UBE2C (ubiquitin conjugating enzyme E2 C)
- VCAM1 (vascular cell adhesion molecule 1)
- XBP1 (X-box binding protein 1)
- ZDHHC6 (zDHHC palmitoyltransferase 6)
